Set: BRD-K84924563_6-diazo-5-oxo-l-norleucine_HCC15_6.0_h_40.0_um
Species: Homo sapiens
Database: Harmonizome dataset LINCS L1000 CMAP Signatures of Differentially Expressed Genes for Small Molecules
Set type: small molecule perturbation
Association: gene-small molecule associations by differential expression of gene following small molecule perturbation
Measurement: gene expression by L1000 assay

Increased expression (70):
- CD40 (CD40 molecule)
- PDGFC (platelet derived growth factor C)
- LYZ (lysozyme)
- IGL (immunoglobulin lambda locus)
- RBM15B (RNA binding motif protein 15B)
- DENND1B (DENN domain containing 1B)
- KCTD14 (potassium channel tetramerization domain containing 14)
- PRUNE2 (prune homolog 2 with BCH domain)
- APOB (apolipoprotein B)
- PTGS1 (prostaglandin-endoperoxide synthase 1)
- RTN1 (reticulon 1)
- DBI (diazepam binding inhibitor, acyl-CoA binding protein)
- PLCB1 (phospholipase C beta 1)
- PEG10 (paternally expressed 10)
- C3 (complement C3)
- SEZ6L2 (seizure related 6 homolog like 2)
- PLN (phospholamban)
- IGLL3P (immunoglobulin lambda like polypeptide 3, pseudogene)
- ALB (albumin)
- PPP1R3C (protein phosphatase 1 regulatory subunit 3C)
- LOC100505650
- GNAS (GNAS complex locus)
- TMEM158 (transmembrane protein 158)
- CXCL10 (C-X-C motif chemokine ligand 10)
- 1060P11.3
- PCP4 (Purkinje cell protein 4)
- CRABP2 (cellular retinoic acid binding protein 2)
- SCGB1D2 (secretoglobin family 1D member 2)
- GP2 (glycoprotein 2)
- MEIS1 (Meis homeobox 1)
- NIT1 (nitrilase 1)
- LMO3 (LIM domain only 3)
- ENTPD1 (ectonucleoside triphosphate diphosphohydrolase 1)
- MAGEA3 (MAGE family member A3)
- NID1 (nidogen 1)
- KRT23 (keratin 23)
- CPE (carboxypeptidase E)
- CPA3 (carboxypeptidase A3)
- ROBO1 (roundabout guidance receptor 1)
- FABP6 (fatty acid binding protein 6)
- DLK1 (delta like non-canonical Notch ligand 1)
- DEPP1 (DEPP autophagy regulator 1)
- RTN2 (reticulon 2)
- RGCC (regulator of cell cycle)
- AZGP1 (alpha-2-glycoprotein 1, zinc-binding)
- BTG2 (BTG anti-proliferation factor 2)
- GAGE3
- SIRPA (signal regulatory protein alpha)
- MAGEA6 (MAGE family member A6)
- PLA2G4A (phospholipase A2 group IVA)
- TRDV3 (T cell receptor delta variable 3)
- TACSTD2 (tumor associated calcium signal transducer 2)
- LPAR6 (lysophosphatidic acid receptor 6)
- MMP7 (matrix metallopeptidase 7)
- IGFBP5 (insulin like growth factor binding protein 5)
- QPCT (glutaminyl-peptide cyclotransferase)
- VTCN1 (V-set domain containing T cell activation inhibitor 1)
- JCHAIN (joining chain of multimeric IgA and IgM)
- FGFR2 (fibroblast growth factor receptor 2)
- DIPK1A (divergent protein kinase domain 1A)
- IPO13 (importin 13)
- APOA1 (apolipoprotein A1)
- MPZL2 (myelin protein zero like 2)
- ACTG2 (actin gamma 2, smooth muscle)
- SERPINA1 (serpin family A member 1)
- TRD (T cell receptor delta locus)
- CD200 (CD200 molecule)
- PALMD (palmdelphin)
- SDC1 (syndecan 1)
- OSBPL10 (oxysterol binding protein like 10)

Decreased expression (41):
- ABHD2 (abhydrolase domain containing 2, acylglycerol lipase)
- AK4 (adenylate kinase 4)
- AP1S2 (adaptor related protein complex 1 subunit sigma 2)
- ASAH1 (N-acylsphingosine amidohydrolase 1)
- ATP6V0E1 (ATPase H+ transporting V0 subunit e1)
- BAG2 (BAG cochaperone 2)
- BET1 (Bet1 golgi vesicular membrane trafficking protein)
- BTN3A2 (butyrophilin subfamily 3 member A2)
- CD59 (CD59 molecule (CD59 blood group))
- CXCL5 (C-X-C motif chemokine ligand 5)
- CXCL8 (C-X-C motif chemokine ligand 8)
- EIF4B (eukaryotic translation initiation factor 4B)
- EIF5A (eukaryotic translation initiation factor 5A)
- FBXO11 (F-box protein 11)
- FGFR3 (fibroblast growth factor receptor 3)
- FOLR1 (folate receptor alpha)
- GOLT1B (golgi transport 1B)
- HDGFL3 (HDGF like 3)
- IGFBP7 (insulin like growth factor binding protein 7)
- LDHB (lactate dehydrogenase B)
- LYPLA1 (lysophospholipase 1)
- MARCKS (myristoylated alanine rich protein kinase C substrate)
- MBP (myelin basic protein)
- MRPS30 (mitochondrial ribosomal protein S30)
- NPC2 (NPC intracellular cholesterol transporter 2)
- RDX (radixin)
- RGS1 (regulator of G protein signaling 1)
- RPL27A (ribosomal protein L27a)
- RPL37A (ribosomal protein L37a)
- RPS11 (ribosomal protein S11)
- S100A11 (S100 calcium binding protein A11)
- S100A2 (S100 calcium binding protein A2)
- SKP1 (S-phase kinase associated protein 1)
- SLC4A4 (solute carrier family 4 member 4)
- SNHG32 (small nucleolar RNA host gene 32)
- TMEM47 (transmembrane protein 47)
- TSPAN3 (tetraspanin 3)
- UCHL1 (ubiquitin C-terminal hydrolase L1)
- UGCG (UDP-glucose ceramide glucosyltransferase)
- XPO7 (exportin 7)
- ZBTB38 (zinc finger and BTB domain containing 38)
